# CPC014 HT29 6H-s1014-10.0

Organism: Homo sapiens
Source: Enrichr library LINCS L1000 Chem Pert
Set type: genes differentially expressed after treatment with a drug or compound
Resource: https://clue.io/

Up-regulated or higher (36):
ABL1, ADCY9, AJAP1, ANKRD27, APAF1, ARHGAP28, ATP6V0A1, BATF, C1QA, C1QB, CA12, CBFA2T2, CFAP45, CIZ1, CLTA, CYP1A2, DIAPH1, DKFZP434A062, DLGAP4, DSG2, DUSP7, DYRK4, EP400, EPS8L1, GNL3L,
IL17RC, ITSN1, NOL3, NOTCH1, OXCT1, RASGRF1, RPN1, SEC22B, STUM, TADA3, TFDP1

Down-regulated or lower (53):
ALX3, NOS3, NALF1, LINC01565, CA4, GNA11, GABRR2, CHN2, HEMK1, SH3BP5, NRF1, CCL5, CABIN1, DNAJB4, NRAS, URI1, CCN2, IGFBP1, SESN1, NPBWR2, DPP6, FGF5, CARMIL1, VCAN, HDAC6,
CARD10, FAM153A, CHERP, PRAF2, DPF2, C2, SMNDC1, CFP, ATP2B1, FAM149B1, MTCL1, TCERG1, IGFBP2, GDI2, EIF4E2, ADM, ARHGAP25, HSD17B11, BMP3, AKAP13, FAM234B, CACNA1I, DYRK1B, EPS8, GRN,
XPO7, DDIT4, LPGAT1
